Organism: Homo sapiens
Source: Enrichr library Table Mining of CRISPR Studies
Set type: hits from tables of published CRISPR screens

Genes (10):
ATM, TTN, TSC2, FBN1, BRCA2, BRCA1, NF1, APC, MSH2, MSH6

Gene list: Submitted vus highest number variants, PMC7055088 (Table5)
Study: PMC7055088
